AB-08-HT45_1uM
Homo sapiens, Harmonizome dataset NIBR DRUG-seq U2OS MoA Box Gene Expression Profiles

Dose=1uM, Fenoldopam, Dopamine D1 Agonists targeting DRD1 (Novartis, 3341)

Link: https://pubchem.ncbi.nlm.nih.gov/compound/3341
Set type: drug perturbation
Association: gene-drug perturbation associations by differential expression of gene following drug perturbation
Measurement: gene expression by RNA-seq

Increased expression (1):
- FKBP1A (FKBP prolyl isomerase 1A)
